# Copper Regulation Hif-1 Activity GSE120523 2

Organism: Homo sapiens
Source: Enrichr library RNAseq Automatic GEO Signatures Human
Set type: genes differentially expressed between conditions of a GEO RNA-seq study

Up-regulated or higher (250):
A4GALT, ABCD1, AC110615.1, AC241585.1, ACSM2A, ACYP1, ADAMTSL5, ADM, ADORA1, AGER, AHSA1, AJM1, AL513523.1, AL513523.2, AL589743.1, ALDOA, ANGPTL4, ANKRD37, AP000580.1, ARC, ARHGEF19, ARLN, ATP2A1, ATP5MK, BANP,
BCAR1, BIN1, BNIP3, C22orf42, C8orf58, CACFD1, CACYBP, CATSPER1, CATSPERQ, CBARP, CBR1, CBX8, CCDC102A, CCM2L, CCN5, CCND3, CD70, CDK2AP2, CDK3, CDKL3, CIDECP1, CMB9-22P13.1, CMC1, COA8, COL16A1,
COL7A1, CRELD1, CRYGS, CSRP2, CTD-3074O7.11, DDAH2, DDIT3, DDIT4, DDTL, DEMA1, DNAAF3, DNAJB2, DNAL4, DNASE1L2, DOC2A, DYNLL1, EFEMP2, EML5, ENDOV, ENO2, FAM110A, FAM156B, FAM78A, FAM78B, FBXL8,
FKBP4, FLOT1, FOXS1, GADD45B, GGN, GNG11, GNRH1, GTF2IRD2, H2AC20, H2BC5, H4C11, HDAC11, HEXIM2, HOXD3, HSD3B7, HSPA1A, HSPA1B, HSPB1, HSPE1, IER2, IER5L, ING4, IRF9, ITGB4, ITPKA,
JMJD6, JMJD7, JUNB, KATNAL2, KCNG1, KHK, KIAA1755, KRT10-AS1, KRT15, LDB3, LENG1, LENG9, LIME1, LMNTD2, LOC102724594, LOXL3, LRRC46, MADCAM1, MALSU1, MAMDC4, MANF, MDFI, METTL25B, MGST2, MIB2,
MIR1199, MIX23, MRM1, MROH6, MROH8, MTFP1, MTMR9LP, MUTYH, MYL4, NARF, NDUFA12, NDUFA7, NFU1, NGEF, NHERF1, NOL3, NPIPA7, NSUN5P2, OPRL1, OSBPL7, OXLD1, P3H4, PARS2, PCBD1, PCOLCE,
PDLIM4, PEX6, PFKFB4, PGF, PI4KAP1, PKP3, PLEKHA8P1, PODNL1, POLB, POLR2J4, PPP1R3G, PROCA1, PRR34, PRR36, PRSS36, QTGAL, RAPSN, RASSF4, RDM1, REP15, RGS20, RHEBL1, RHPN1, RNASET2, RP11-108M9.5,
RP11-111H13.1, RP11-134F2.8, RP11-174O3.3, RP11-423H2.1, RP11-435I10.4, RP11-504P24.3, RP11-641D5.1, RP11-697E2.6, RPL21P75, RPS10-NUDT3, RPS2P5, RSRP1, RTKN, S100A10, SAMD1, SEMA4B, SEMA6C, SERGEF, SERPINH1, SH3GL1P3, SHB, SHISA4, SIRT7, SLC16A3, SLC25A34,
SLC25A4, SLC2A1, SMARCD3, SMCO4, SMIM26, SMS, SOCS1, SPA17, SPACA6, SPACDR, SPAG4, SS18L2, ST20, STARD5, SVBP, SWI5, TBC1D3I, TEKT4P2, TEX22, THAP8, TICAM2, TLCD5, TMEM116, TMEM158, TMEM184A,
TMEM240, TMEM35B, TMEM42, TMEM79, TMEM91, TNFRSF10C, TNFRSF25, TNNI3, TOR2A, TRNP1, TSC22D3, UBBP4, UQCR10, VAMP1, VAMP5, VMP1, YJU2B, ZACN, ZMAT5, ZNF414, ZNF467, ZNF487, ZNF605, ZNF691, ZNF767P

Down-regulated or lower (250):
AASS, ABCG2, ABHD2, AC090094.1, ACACA, ACSM4, AHCYL2, AKAP13, AL109923.1, AL365181.1, AMIGO2, ANKFY1, ANKHD1, ANKRD33B, ANKRD50, APBA1, AR, ARHGAP11A, ARHGAP35, ASH1L, ASXL2, ATF7, B3GALNT2, BCL6, BLTP3A,
BPTF, CARD6, CCDC186, CDC42EP3, CENPI, CEP152, CHAMP1, CHRFAM7A, CLCN5, CNGA3, CNNM1, COBLL1, CRAMP1, CREBBP, CREBRF, CRTC3, CSNK1G1, CYP1A1, CYP46A1, DCAF16, DCP1A, DDX3X, DEPDC1B, DHFRP1, DLC1,
DST, EBLN2, EMC3-AS1, ENTPD7, EP300, EPAS1, EPB41L5, EVC, F2RL2, FAM167A, FAT4, FBXO21, FIGN, FKTN, FLCN, FLRT2, FOXN3, FOXRED2, FRY, GAN, GLI3, GNL3L, GPAM, GPATCH8, GPR135,
GSK3B, GTF3C4, HBP1, HERC2, HIF1A, HIPK2, HIVEP1, HOXB3, IL31RA, INCENP, INPP4B, INSYN2B, IPO9, ITGB3, JMY, KCNJ2, KDR, KIAA0586, KIAA1217, KIAA1671, KIF20B, KIF27, KIF3B, KIRREL1, KLHL15,
KMT2A, KMT2D, LAMA3, LARP1, LHFPL2, LPIN2, LRBA, LRRC37A4P, LSM12P1, MACF1, MAGI3, MASP2, MDC1, MDN1, MED1, MED13, MERTK, MKI67, MMP16, MPHOSPH8, MTF1, MTMR2, MTND2P28, MTOR, MXD1,
NAV2, NIN, NOTCH2, NPAT, NPHP3, NR1D2, NRCAM, OTOGL, PAPPA, PATL1, PCDH10, PCDH9, PDP1, PDPK2P, PDPR, PHACTR2, PHF3, PHIP, PIGW, PIK3C2B, PIK3C2G, PIK3CG, PLEKHM3, PLXNA4, PPTC7,
PRAG1, PRICKLE1, PRKDC, PROX1, PRRC2C, PTCH1, PTPRK, PVRIG2P, RAD18, RAPGEF1, RAPH1, RASAL2, RBM12, RBM41, RBMXL1, RELL1, RESF1, RP11-381E24.1, RP11-449H3.3, RP11-544M22.13, RP11-903H12.5, RP11-958N24.1, RP3-382I10.7, RREB1, RTF1,
SACS, SAP130, SASH1, SATB2, SCD, SEC14L1P1, SETD1B, SIM1, SLC12A2, SLC16A7, SLC23A2, SLC6A16, SLC6A6, SLC7A11, SLC7A6, SLIT2, SLITRK1, SLK, SMCR8, SMG1P3, SNRK, SOCS7, SOS1, SPATA13, SRCAP,
STK4, STX17, SYDE2, SYNE2, TAB2, TANC1, TANC2, TCAF1P1, TENM1, TFRC, TGFBR3, TGFBRAP1, TGOLN2, THSD7A, TLE4, TNRC6B, TRAK1, TRAPPC10, TRIM25, TTBK2, TTC28, TUT7, TXLNG, TXNRD1, UBE2FP1,
UBR3, UBR5, USP32, USP34, USP9X, UTRN, VPS13D, VPS41, WDR35, XAF1, YPEL2, ZBED6, ZBTB20, ZBTB24, ZBTB43, ZFHX4, ZFP91, ZFPM2, ZMAT3, ZNF207, ZNF318, ZNF521, ZNF609, ZNF804A, ZXDA

Study: GSE120523
